Organism: Homo sapiens
Source: PTMsigDB
Category: sites that change under a drug in P100 assays

Proteins with sites that go up (75):
- MLLT1 (MLLT1 super elongation complex subunit): S292 up
- INF2 (inverted formin 2): S359 up; S589 up
- EIF4G1 (eukaryotic translation initiation factor 4 gamma 1): S1187 up
- KIF1C (kinesin family member 1C): S915 up
- PLEC (plectin): S4382 up
- PPP1R14A (protein phosphatase 1 regulatory inhibitor subunit 14A): S128 up
- ACAP2 (ArfGAP with coiled-coil, ankyrin repeat and PH domains 2): S521 up
- ZNF740 (zinc finger protein 740): S44 up
- EEF2 (eukaryotic translation elongation factor 2): T57 up
- SLBP (stem-loop histone mRNA binding protein): T171 up
- AFAP1L1 (actin filament associated protein 1 like 1): S745 up
- CDK1 (cyclin dependent kinase 1): Y15 up
- TLE1 (TLE family member 1, transcriptional corepressor): S286 up
- HEXIM2 (HEXIM P-TEFb complex subunit 2): S53 up
- RPL23A (ribosomal protein L23a): T42 up
- METTL3 (methyltransferase 3, N6-adenosine-methyltransferase complex catalytic subunit): S243 up
- NUMA1 (nuclear mitotic apparatus protein 1): S1225 up
- BTF3 (basic transcription factor 3): S158 up
- RPLP2 (ribosomal protein lateral stalk subunit P2): S102 up
- GIGYF2 (GRB10 interacting GYF protein 2): S30 up
- SPAG1 (sperm associated antigen 1): S418 up
- HSF1 (heat shock transcription factor 1): S363 up
- TASOR (transcription activation suppressor): T921 up
- H1-10 (H1.10 linker histone): S31 up
- EIF4ENIF1 (eukaryotic translation initiation factor 4E nuclear import factor 1): S587 up
- DDX46 (DEAD-box helicase 46): S804 up
- ACIN1 (apoptotic chromatin condensation inducer 1): S561 up
- BCLAF3 (BCLAF1 and THRAP3 family member 3): S15 up
- ANLN (anillin, actin binding protein): S323 up
- IBTK (inhibitor of Bruton tyrosine kinase): S1045 up
- PPFIA1 (PPFI scaffold protein A1): S708 up; T761 up
- BCLAF1 (BCL2 associated transcription factor 1): S648 up
- ZNF638 (zinc finger protein 638): T1851 up
- CDK17 (cyclin dependent kinase 17): S180 up
- MTFR1 (mitochondrial fission regulator 1): S119 up
- RAP1GAP (RAP1 GTPase activating protein): S484 up
- TFPT (TCF3 fusion partner): S249 up
- MAP1B (microtubule associated protein 1B): T1949 up; T2034 up
- LARP7 (La ribonucleoprotein 7, transcriptional regulator): S261 up
- ARHGAP35 (Rho GTPase activating protein 35): S1179 up
- UGP2 (UDP-glucose pyrophosphorylase 2): S448 up
- SAMD4B (sterile alpha motif domain containing 4B): S592 up
- CCS (copper chaperone for superoxide dismutase): S267 up
- DPYSL2 (dihydropyrimidinase like 2): T509 up
- NUP107 (nucleoporin 107): S86 up
- SLC4A1AP (solute carrier family 4 member 1 adaptor protein): S466 up
- CBS (cystathionine beta-synthase): S199 up
- RSL1D1 (ribosomal L1 domain containing 1): S361 up
- PPP1R1B (protein phosphatase 1 regulatory inhibitor subunit 1B): S45 up
- IGF2BP2 (insulin like growth factor 2 mRNA binding protein 2): S164 up
- KLC4 (kinesin light chain 4): S554 up
- NOLC1 (nucleolar and coiled-body phosphoprotein 1): S698 up
- SMARCA5 (SNF2 related chromatin remodeling ATPase 5): S116 up
- PTGES3 (prostaglandin E synthase 3): S113 up
- KLC2 (kinesin light chain 2): S610 up
- PLEKHA5 (pleckstrin homology domain containing A5): S855 up
- MAP2K2 (mitogen-activated protein kinase kinase 2): S226 up
- SRRM1 (serine and arginine repetitive matrix 1): S560 up; S562 up
- LIG1 (DNA ligase 1): T195 up
- HMCES (5-hydroxymethylcytosine binding, ES cell specific): S295 up
- WDHD1 (WD repeat and HMG-box DNA binding protein 1): S374 up
- TOP2B (DNA topoisomerase II beta): S1581 up; S1522 up; S1524 up
- RPLP1 (ribosomal protein lateral stalk subunit P1): S101 up; S104 up
- DOCK7 (dedicator of cytokinesis 7): S1421 up
- MVB12A (multivesicular body subunit 12A): S202 up
- AJUBA (ajuba LIM protein): S263 up
- C11orf58 (chromosome 11 open reading frame 58): S17 up
- ERBIN (erbb2 interacting protein): S1179 up
- ZC3H18 (zinc finger CCCH-type containing 18): S868 up
- PPIG (peptidylprolyl isomerase G): S356 up
- LMNA (lamin A/C): S277 up; S392 up
- PDE8A (phosphodiesterase 8A): S457 up
- MTFR1L (mitochondrial fission regulator 1 like): S238 up
- MISP (mitotic spindle positioning): S394 up
- RBM14 (RNA binding motif protein 14): S643 up

Proteins with sites that go down (65):
- RIPOR1 (RHO family interacting cell polarization regulator 1): S401 down
- HUWE1 (HECT, UBA and WWE domain containing E3 ubiquitin protein ligase 1): S1084 down
- EIF4A3 (eukaryotic translation initiation factor 4A3): S12 down
- RBM15B (RNA binding motif protein 15B): S562 down
- NOL7 (nucleolar protein 7): S133 down
- HNRNPM (heterogeneous nuclear ribonucleoprotein M): S575 down
- EIF3J (eukaryotic translation initiation factor 3 subunit J): S11 down
- TRA2B (transformer 2 beta homolog): S97 down
- MTDH (metadherin): S568 down
- TP53I11 (tumor protein p53 inducible protein 11): S14 down
- NSFL1C (NSFL1 cofactor): S140 down
- EIF4B (eukaryotic translation initiation factor 4B): S422 down
- EPB41L2 (erythrocyte membrane protein band 4.1 like 2): S598 down
- CHAF1A (chromatin assembly factor 1 subunit A): S772 down
- TMEM214 (transmembrane protein 214): T97 down
- NCOA7 (nuclear receptor coactivator 7): T358 down
- PRICKLE2 (prickle planar cell polarity protein 2): S695 down
- PRKAA2 (protein kinase AMP-activated catalytic subunit alpha 2): S377 down
- FBL (fibrillarin rRNA 2'-O-methyltransferase): S124 down
- SLC12A2 (solute carrier family 12 member 2): T217 down
- CEP128 (centrosomal protein 128): S1008 down
- MAST2 (microtubule associated serine/threonine kinase 2): S1407 down
- ITPKB (inositol-trisphosphate 3-kinase B): S43 down
- STIM1 (stromal interaction molecule 1): S618 down
- NPM1 (nucleophosmin 1): S139 down
- BAIAP2 (BAR/IMD domain containing adaptor protein 2): S2 down
- TRIM56 (tripartite motif containing 56): T442 down
- GFPT1 (glutamine--fructose-6-phosphate transaminase 1): S261 down
- DSN1 (DSN1 component of MIS12 kinetochore complex): S58 down
- DSTN (destrin, actin depolymerizing factor): S3 down
- TPR (translocated promoter region, nuclear basket protein): S2155 down
- RPAIN (RPA interacting protein): S7 down
- AHNAK (AHNAK nucleoprotein): S135 down
- PCDH1 (protocadherin 1): S984 down
- LDB1 (LIM domain binding 1): S302 down
- AFF4 (ALF transcription elongation factor 4): S814 down
- MAP7 (microtubule associated protein 7): S202 down
- TC2N (tandem C2 domains, nuclear): S168 down
- PCNP (PEST proteolytic signal containing nuclear protein): T139 down
- NDRG1 (N-myc downstream regulated 1): S330 down
- SVIL (supervillin): S707 down
- AHSG (alpha 2-HS glycoprotein): S138 down
- RGPD3 (RANBP2 like and GRIP domain containing 3): T800 down; S789 down
- CD44 (CD44 molecule (IN blood group)): S706 down
- EMD (emerin): S8 down
- TERF2 (telomeric repeat binding factor 2): S365 down
- EPB41 (erythrocyte membrane protein band 4.1): S684 down
- TPD52 (tumor protein D52): S176 down
- CD2AP (CD2 associated protein): S224 down
- DBNL (drebrin like): S275 down
- NCKAP5 (NCK associated protein 5): S1156 down
- REXO4 (RNA exonuclease 4): S15 down
- SMARCA4 (SWI/SNF related BAF chromatin remodeling complex subunit ATPase 4): S1417 down
- TNFAIP3 (TNF alpha induced protein 3): S645 down
- PTDSS1 (phosphatidylserine synthase 1): S442 down
- TPM2 (tropomyosin 2): S283 down
- BAD (BCL2 associated agonist of cell death): S99 down
- PUM1 (pumilio RNA binding family member 1): S209 down
- MACC1 (MET transcriptional regulator MACC1): S74 down; S515 down
- PCM1 (pericentriolar material 1): T1294 down
- SLC4A7 (solute carrier family 4 member 7): S233 down
- PDCD11 (programmed cell death 11): S926 down
- N4BP3 (NEDD4 binding protein 3): S130 down
- DSP (desmoplakin): S2821 down
- HIRIP3 (HIRA interacting protein 3): S227 down

Proteins with sites that go both ways (4):
- CNOT12 (CCR4-NOT transcription complex subunit 12): S672 down; S1545 up
- PHLDB1 (pleckstrin homology like domain family B member 1): S419 down; S461 up
- RANBP2 (RAN binding protein 2): S788 down; S1509 up
- SRRM2 (serine/arginine repetitive matrix 2): S2123 down; S534 down; S876 down; T2289 up; S2702 up

Signature: AFURESERTIB
